# Cytarabine (hydrochloride)_RKO

Organism: Homo sapiens
Source: Harmonizome dataset Tahoe Therapeutics Tahoe 100M Perturbation Atlas
Set type: drug perturbation
Association: gene-drug perturbation associations by differential expression of gene following drug perturbation
Measurement: gene expression by RNA-seq

Cytarabine (hydrochloride) perturbation in RKO cell line (Tahoe Therapeutics)

Increased expression (100):
MDM2, DIAPH3, ATAD2, LPP, PABPC1, ZNF292, CALD1, RBPJ, KMT2C, TRIO, RAD51B, SYNE2, AKAP9, HNRNPA1, HIVEP2, FNDC3B, ASCC3, EPB41L2, GOLGA4, DDB2, KDM6A, UBA6, HDAC9, NUP58, OSBPL8,
GBE1, DENND1A, HELLS, ATP13A3, ZNF841, CCNL1, KMT2E, E2F7, SMC4, HSP90AA1, RRM2, ZNF654, MEF2A, TNFRSF10B, ZFAND3, BBX, TEAD1, ENO2, EEF1A1, RRM2B, FANCI, SETD5, BIRC6, RPS12, HMGB2,
PPFIBP1, DHX15, RAD21, WDR43, XPC, CENPF, SREK1, RLF, HSPA4L, TMF1, ARID4B, RPL35A, PSME4, CENPP, PUM2, TPM3, PCM1, DSCAM, DEK, APLP2, PICALM, NFAT5, MON2, ADAM9, P4HA1,
B2M, TSC22D2, BCL2L1, GOLGA2, MAP2K1, MBD5, SDC4, CCDC14, EZH2, RPS3, UBR5, NSD3, TPR, YEATS2, MKLN1, RAD54B, FAM91A1, FNIP1, MYL6, MCM8, FKBP15, PPP2R2A, UGCG, MMAB, EIF4B

Decreased expression (100):
SMURF2, HSPA5, SERPINE1, DLC1, UBC, STC1, GAPDH, C2CD2, ARHGAP22, JUN, ABL2, UPP1, ZEB1, SEMA3A, NAV3, MT2A, AHNAK, PHC2, EEF2, RPS27A, POTEF, TMSB10, AKAP12, TXNRD1, HMGA1,
PKM, SPRY4, LOC112694756, G0S2, SLC38A2, TIMP1, RPL8, ENO1, NAV2, SGMS2, RPS24, ELL2, EGR1, CMSS1, PHLDA1, AGO2, CAPN2, RPLP1, ABL1, FTL, EIF4A1, ZFP36L1, TM4SF1, RPL32, PITPNC1,
DDX10, GLRX, EXT1, RPL12, CORO1C, IMMP2L, MYC, SHANK1, FLNA, TFPI, CD44, KLF10, LDHA, FHL2, ACACA, IARS1, RGS4, EFNB2, FAM13A, BLTP2, SPRED2, EIF3H, RGMB, JMJD1C, MCL1,
SSR3, RPS15, ACTN1, TOP1, SCFD2, EMP1, RPL31, RPS5, RPS23, EIF4G3, ARL6IP1, DDX56, HMGA2, RPL23, TEX10, CDK17, CD68, MTDH, ABCC4, MX2, SLC7A1, RPL7L1, PALM2AKAP2, LAMB3, RPL6
